Organism: Homo sapiens
Source: Enrichr library LINCS L1000 Chem Pert
Set type: genes differentially expressed after treatment with a drug or compound
Resource: https://clue.io/

Up-regulated or higher (11):
CHD8, EIF5A, AQP1, CCKBR, COL2A1, CLEC7A, PTK2B, SPAG7, PAGR1, CCDC91, TCERG1

Down-regulated or lower (11):
CCKAR, CENPC, COX7C, DLG1, EML3, GPX1, HLTF, HSPH1, MELK, MNAT1, USP14

Set: CPC006 HT29 6H-nsc 23766-160.0
